Set: BRD-K46056750_AZD-7762_MCF7_24_h_0.04_um
Species: Homo sapiens
Database: Harmonizome dataset LINCS L1000 CMAP Signatures of Differentially Expressed Genes for Small Molecules
Set type: small molecule perturbation
Association: gene-small molecule associations by differential expression of gene following small molecule perturbation
Measurement: gene expression by L1000 assay

Increased expression (23):
1060P11.3, CDKN1A, CEACAM6, DDB2, DDIT4, FOSL1, GLRX, GPX2, HSPB7, IER3, IL6ST, INSR, IRS2, P4HTM, PPBP, PTX3, REG1A, REG1B, RFX5, SERPINB5, SRSF6, TBX3, ZMAT3

Decreased expression (22):
SCGB2A1, CALML5, S100A6, CLEC2B, CCNA2, CCL4, IFNG, MAD2L1, VCAM1, IFITM1, NECTIN3, SPP1, IFITM3, CSRP2, CELF2, CCNE2, PEG10, CST7, RRM2, IL4R, NUSAP1, LRRC17
